BCL9
Homo sapiens, CM4AI KOLF21J CRISPRi Gene Perturbation Atlas, Harmonizome

Up-regulated genes (226):
DSE, SSTR1, ZNF41, IDI1, SCARA5, PYDC5, CAMP, CLEC14A, RD3, MUCL1, PDYN, LCT, TRIM73, ZMYND10, PRB2, CD160, RSPH10B, MUCL3, SNTN, RAB44, CARNS1, CLDN14, OLFM1, FOXI2, PRR4,
P2RY6, PERM1, OIT3, EPN3, SLC25A52, CCDC190, SLC12A3, TCEA3, ZNF233, GPR132, C1orf105, SLC39A7, NMD3, USP36, SPACA5, CORO6, CLEC2A, GDI2, CLDN9, RGS8, GFRA4, SLC22A13, ZNF17, FSCN2, UBQLNL,
EDN2, RNF183, MCM10, NFE2, ITGBL1, CXCR4, KCNJ9, TRIM31, PTPN7, SLC5A8, CATIP, RP1L1, ORM2, ADORA3, OR13G1, SPDYC, COL7A1, EPGN, PTPN23, FAM216B, ATMIN, JAK3, NAP1L2, PRG4, TBC1D10C,
ADRB1, SRP19, TNFSF4, IL7, CIMIP2B, PADI1, AQP1, ADIRF, SEPTIN14, SLC22A9, KLK7, TLX2, ZSCAN4, LY6G6F, TGFBR3L, TMPRSS3, TBX3, LGALS4, OR56B2, MXRA5, RNASE6, RNF227, APOL6, HIC2, TUBA4B,
PCDHB6, IFI35, EFCAB9, ANKRD1, BFSP2, RGS21, TRIM77, CFAP61, ZNF524, MT1A, CAPN9, MS4A13, MMP20, TMPRSS6, GTF2A1L, SLC2A5, HTD2, CCDC9B, NPC1L1, SELENOO, ZNF534, ATP6V0C, PRR29, KDM5C, C11orf86,
ACE2, ITGB1BP2, POFUT4, FBXL22, TRIM55, EMCN, PRSS23, GPR34, SAMD11, SPINT3, CLEC19A, NPTXR, GPR151, CLEC2B, CPNE7, XAF1, MID1IP1, FGF10, EPPIN, LAX1, RNF220, TEX53, PREP, SARNP, DEFB109B,
NR1I3, LPO, DMBX1, CES3, AP3M2, LRCH3, SNRNP200, PRG2, NPY, TAS2R50, PITX3, EOMES, GGT6, GPR52, HCAR1, UBXN10, PLAAT2, CDH10, DUSP29, ATP13A3, TFIP11, ZBTB44, AGR2, LHX2, CLIC3,
GAPVD1, GLDN, CLEC18B, SLC17A1, GPR37L1, TSLP, COL6A6, MAEA, DHH, HHEX, AKAP5, OR2L5, LRRTM2, OAZ3, SEC23B, ASIC4, FAM167A, SPMAP1, CD8B, ITIH4, TMEM275, CYP3A4, GPR150, SERTM2, PRRX1,
COMP, H3C13, CCDC87, MGAM2, PNLIP, SLC7A4, LRP3, SLC38A2, PNPLA1, TRIM60, DDX4, TRIM50, TBC1D28, MAMLD1, SUSD2, PDE1B, CPNE9, IZUMO4, FERMT3, GUCY2D, MAB21L1, CATSPERQ, MAPK11, WFDC9, ARRB1,
SMIM28
